# Dyphylline-3855 mg/kg in CMC-Rat-Heart-3d

Organism: Rattus norvegicus
Source: Enrichr library DrugMatrix
Set type: genes differentially expressed in rat or human cells and tissues after a compound
Resource: https://ntp.niehs.nih.gov/drugmatrix/

Up-regulated or higher (291):
Acadvl, Acat1, Acot13, Acta1, Acta2, Adamts1, Adgre5, Adora3, Adprhl1, Aifm1, Akt2, Alas1, Alb, Ank2, Anpep, Aopep, Apoa1, Apoo, Arf4, Arid2, Asic3, Atp2b1, Atp5f1a, Atp5mc3, Atp5mf,
Bag1, Bpnt1, Bri3, Brox, Btf3, Btg2, C1qbp, Card19, Carhsp1, Cav1, Cav3, Cavin1, Ccdc141, Ccl2, Ccn2, Ccng1, Cd63, Cd74, Cdc50a, Cdh17, Chchd3, Chordc1, Chpt1, Chtopl1, Cic,
Clta, Cnn3, Col4a1, Col6a1, Col6a3, Coq10a, Cox8b, Cpt1b, Cryab, Csnk1d, Csrp3, Cstb, Ctnnal1, Cxcl9, Cxxc5, Dapk1, Depp1, Dlat, Dlc1, Dram2, Dync1li2, Egln1, Egr1, Ehd2, Ehd4,
Enpp3, Epcam, Etfb, Ets2, Fabp1, Fabp2, Fabp4, Fam111a, Fam162a, Fblim1, Fgf9, Fhl1, Fhl2, Fmc1, Folr1, Fos, Fth1, Galnt2, Gbe1, Gclm, Ghdc, Gja1, Glod5, Gpihbp1, Hadhb,
Hand1, Hddc3, Hmgb1, Hmgn1, Hnrnpk, Hnrnpm, Hrg, Hspb6, Hspb7, Hspe1, Hypk, Ifrd1, Inhbe, Inpp5a, Itga7, Jun, Junb, Kcna2, Kdelr2, Klc1, Klf4, Klhl24, Lama4, Lamb1, Lamp1,
Lamtor2, Lcp1, Ldaf1, Ldhal1, Ldhb, Lgals1, LOC685548, Lrp1, Lrrc4b, Lrrfip1, Lsp1, Ltap1, Luc7l2, Lyz2, Macrod1, Man1c1, Map2k5, Marcksl1, Mavs, Mdh2, Med1, Memo1, Mfn1, Mgp, Mif,
Mmp2, Mrpl17, Mrpl42, Mrpl53, Mrps16, Mrps28, Mrps30, Mrps35, Mrps5, Mtx2, Mybpc3, Myh9, Myl3, Ndrg4, Ndufa5, Ndufs6, Ndufs7, Ndufv2, Nexn, Nfe2l1, Nfe2l2, Nid2, Nipsnap1, Nisch, Nlgn2,
Nme2, Nop10, Nptn, Nptxr, Nr1d2, Nrep, Nudt4, Oaf, Pabir1, Pacc1, Pacsin2, Papss1, Park7, Pcca, Pde4dip, Pdlim1, Pdp1, Pecr, Penk, Perp, Phlda1, Pklr, Plac8, Plcg1, Plec,
Plpp7, Pmpca, Popdc2, Ppp1r18, Prap1, Prkar1a, Psmb4, Ptpa, Pts, Pxmp2, Qki, Rab11fip5, Ran, Rbbp7, RGD1561181, RGD1565157, Rmdn1, Rpl23, Rpl29, Rpl32, Rpl35a, Rpl6, Rps11, Rps15, Rps17,
Rps19, Rps20, Rps3a, Rps5, Rps6, Rps7-ps20, Rpsa, Rrad, Rrbp1, Rsrc2, RT1-Da, S100g, Sar1b, Scn1b, Sik1, Slc20a2, Slc29a1, Slc2a8, Slc4a1ap, Slc4a3, Slc6a8, Slpi, Smad5, Snrpb, Snw1,
Son, Sox18, Sparc, Sparcl1, Spink8, Spop, Stn1, Tacr1, Tbca, Tcea3, Tceal8, Tgoln2, Tln1, Tmem11, Tmem50b, Tmem82, Tmod1, Tnfsf12, Tomm20, Tpm1, Tpt1, Trak1, Trak2, Trim72, Ttc7b,
Txn1, Txnip, Uba3, Ubqln4, Ugp2, Uqcc2, Uqcrh, Vegfa, Vps25, Vps51, Wdr1, Ywhah, Zfp36, Zfp36l1, Zfp36l2, Zfp638

Down-regulated or lower (309):
Emc10, Atp5f1c, Eef1b2, Decr1, Bckdk, Tmem147, Fitm1, Plat, Ndufaf8, Vim, Grpel1, Pmvk, Clns1a, Eif4g2, Pgap6, Cisd1, Mogs, Wls, Itm2c, Acadl, Xpo7, Rangrf, Oas1k, Tpd52l1, Prkar2a,
Irf7, Sert1, Tubb4b, Cox7a2l, Ube2j2, Acadm, Hspa8, Sln, Dkk3, Plin3, Psmd4, Tsen34, Alas2, Mtus1, Npc2, Cmbl, Selenop, Dab2ip, Dennd5a, Pgk1, Cd36, LOC690109, Prr5l, Rnf10, Pgam1,
Rpl10, Zeb1, Abhd18, Anp32e, Cdkn1a, Rpl39, Emc2, Paqr6, Psmb3, St3gal5, LOC100125365, Cdc5l, Rpl10a, Jam2, Selenbp1, S100a1, Rnf114, Ccnd2, Psma2, Rmnd5a, Clk4, Tmed7, Tle5, Rab29, Ivns1abp,
Zbtb7a, Gnpat, Uqcrc2, Prdx2, Palm2akap2, Plpp3, Mlip, Eif2s1, Cidea, Sf3b2, Btbd1, Tmcc2, Efnb3, Tns1, Ldb3, Eci3, Ppif, Tfrc, Grn, Dcn, Maf1, Agrn, Serf2, Lum, Dsp,
Cavin2, Mdh1, Ucp1, Fgl2, Jup, Oxa1l, Pccb, Coa5, Timp4, Mrpl28, Atp5po, Sec11a, Sccpdh, Mcrip2, Tnni3k, Tuba1b, Ppp1cb, Mfn2, Isca1, Usp5, Nnt, Sptbn1, Kat2b, Mtarc2, Mypn,
Tmem134, Tmem69, Hmgn3, Adprs, Rps8, Efr3a, Rraga, Cox6a2, Hprt1, Sorbs2, Pip5k1c, Mef2a, Ndufb8, Mylk3, Tmem14c, Napa, Larp4b, Adam15, Tspan3, Rexo2, Eln, Chd4, Dusp3, Cox7b, Acad8,
Gpx3, Ca14, Ctbp1, Bckdhb, Casq1, Mpc1, Nedd8, Htra1, Cggbp1, Pnp, Slc16a1, Cox5a, Pnpla2, Dhrs7c, Cox10, Acsl1, Pkig, Ccdc80, Phospho1, Use1, Scn7a, Ccn3, Cipc, Ppp1r14c, Igfbp3,
Slain2, Kansl3, Pfkm, Fbxo9, Kgd4, Rock2, Casq2, Rab11a, Marcks, Cox18, Lrrfip2, Ciapin1, Atp5pb, Rack1, Cd2bp2, Ntmt1, Csde1, Uso1, Dock9, Tmem126a, Higd2a, Acox1, Psme4, Sdhb, Ndufb11,
Arhgap21, Isg20l1, Cdc42, Ltbp4, Rasl10b, Actr10, Actn2, Ece1, Tpm2, Ankmy2, Hip1r, Slc25a3, Sptlc1, Ldha, Idh3g, Ybx3, Igfbp5, Cisd3, Lamp2, Naxe, Ppp3ca, Ckm, Sh3bgr, Tmem38a, Doc2g,
Ndufb5, Clu, Ctdsp1, Puf60, Araf, Samm50, Kansl2, Tsc22d4, Immt, Slc35f5, Ube2b, Tmem80, Psmb7, Echs1, Vdac3, Tst, Ppp2r1b, Hmga2, Psmc2, Mrpl16, Atp1b1, Tcp1, Npm1, Parl, Pdlim3,
Ndufs2, Tnni3, Rpp14, Acy1, Suclg1, Snrnp27, Dstn, Rtl8a, Zfp330, Selenow, Calm3, Arl6ip5, Gpc1, Bmal1, Cavin3, Lypla2, Rpl12, Slc12a7, Alad, Gda, Hadh, Rhot1, Bzw2, Cbr4, Ppp2ca,
Timm13, Clpx, Anxa5, Psmc5, C13h1orf115, Acads, Ca3, Kmt2b, Fbl, Ndufa10l1, Ptgr1, Pttg1ip, Psma1, Swi5, Mrps9, Babam2, Pyroxd2, Dynll1, Shb, Smpd1, Baiap2, Canx, Rab12, Slc25a4, Cd48,
Ube2r2, Hhatl, Sod1, Mkln1, Atp5mc1, Sumo3, Fads3, Atp5mc2, LOC100910558
